# CPC012 NPC 24H-np-002491-10.0

Organism: Homo sapiens
Source: Enrichr library LINCS L1000 Chem Pert
Set type: genes differentially expressed after treatment with a drug or compound
Resource: https://clue.io/

Up-regulated or higher (48):
ZSCAN2, ZNF79, WASHC5, CYLD, ZSCAN12, CLU, ASPN, DNAJC9, AP3S2, PRY, UTP14A, HCG4B, CIB2, CELF2, UTP25, HADHA, CAPNS1, GUCY1B2, ZNHIT6, ST3GAL6, PMPCA, ABHD5, ZNHIT2, ATXN7L1, BCLAF1,
EPS8, OXA1L, ZYX, BBX, CEP83, ZNF783, REX1BD, MAVS, ZNHIT3, GATA3, GTF2E2, ELK4, ADI1, DHRS12, ARHGAP33, ZNF787, IFNA2, ZNF862, ZNF91, NPBWR2, DERA, ABLIM1, PMP22

Down-regulated or lower (56):
ABCD3, AKAP13, ALDH3A1, AOX1, ATP1B1, ATP2A3, ATP2B3, ATP6V0A2, BEX4, CACNA1G, CDH3, CEBPD, CPD, CTBP2, CXCR5, EDA2R, ENDOU, FMO5, IKZF4, IL22RA1, IL27RA, IL5RA, IL6ST, IMPG1, ITGB1BP1,
ITSN1, KCNJ16, KCNMA1, LILRB3, MPZL1, NPAS2, NPDC1, NPEPL1, NR4A3, PCBD1, PHKA1, PKLR, PPIE, PRKCI, PROM1, PRPF4, PSG3, REEP4, RPA1, RREB1, SMYD3, TAF6, TANC2, TCF12, TFAP2A,
TXNRD1, WNT7A, WSB2, XRCC4, YRDC, ZNF329
